Organism: Homo sapiens
Source: Enrichr library LINCS L1000 Chem Pert
Set type: genes differentially expressed after treatment with a drug or compound
Resource: https://clue.io/

Up-regulated or higher (144):
AAGAB, ABLIM1, ACTL7A, ADAT1, ADCYAP1, ADGRG1, ADH5, ADIPOR2, AGO2, AKR1B1, AKR1C3, ALOX5AP, APOE, APOOL, APPBP2, AQP1, ARHGAP12, ARID5B, ART1, ASRGL1, ATAD2, ATF1, ATXN10, ATXN2L, BCKDK,
BCL10, BMP3, C2CD2L, C2CD5, C2orf68, C2orf72, CA14, CA4, CACTIN, CAPRIN1, CASP10, CDC20, CDH3, CDHR1, CEP68, CFH, CLCN4, CLDN7, CLU, CNPY4, COA1, COPZ2, CRB1, CT62, CTBP2,
CTBS, CTF1, CYP2C9, CYP3A43, DCAF11, DCC, DCTD, DDX31, DHRS7, DLEC1, DLEU2, DOCK6, DPM2, EDEM3, EDNRB, EFR3B, EHD1, EIF4E, ENSA, EPB41L2, EPB41L3, ERLIN1, FAM149B1, FBXO9, FMO3,
FOXC2, FZD3, GALNT3, GCAT, GLUL, GOSR2, GYS1, HDAC6, HEMK1, HLA-DMB, HMX1, HNRNPH3, HNRNPR, HTR5A, IDUA, IFNGR1, IL22RA1, INPP5D, IPO9, ITGA4, ITPR1, JPT2, KIF18B, KIRREL1, KLF3-AS1,
KLHL26, KRT4, LILRB3, LOXL1, MIA2, MVB12B, NCAPD2, NDUFAF5, NOP14-AS1, NOS3, NOX1, NRF1, NTRK2, OAT, OR2B2, PDE4DIP, PDIA5, PHGDH, PMAIP1, POLR1C, PPFIBP2, PPIA, PPP1R12B, PRAMEF11, PRDM16,
PSMD10, PSMD9, PTPN21, RNH1, RPA2, RSU1, SHTN1, SMARCA4, SMC1A, SNCA, SPDL1, STIMATE, SYK, SYNE2, TDP2, TNK2, TP53, XRCC4, ZNF132

Down-regulated or lower (70):
ABL1, AGTR1, AOX1, API5, ARFGAP1, ARID3B, ATP12A, C6orf62, CABIN1, CAPRIN2, CCNC, CCNF, CEP135, CFAP45, CFLAR, CHML, CHRNA2, CNOT8, CPNE6, DICER1, DNAH3, DNAJC9, DNPH1, DPP6, DTNA,
DUSP4, EFCAB14, FEZ2, FMO3, FN3K, GABRA1, GM2A, GNA11, GNAQ, H4C4, ITCH, KNOP1, MDN1, NCK2, NRAS, OPLAH, PAIP1, PLOD2, PLSCR2, PLXNA1, PLXNB1, PODXL, POP5, PRDM2, PTMA,
PTPRK, RFPL2, RFX1, RIMS2, RNASEH2A, RPL18, SERPINB3, SLC29A1, SLC30A10, SLC38A6, SLC38A7, SNAPC3, SPEN, SPINK2, SRC, SRPK3, SSTR3, TIMM9, ZNF93, ZRSR2

Gene list: CPC006 SKM1 6H-pnu 74654-80.0
